# C646

Organism: Homo sapiens
Source: Enrichr library LINCS L1000 Chem Pert Consensus Sigs
Set type: genes differentially expressed after treatment with a drug or compound
Resource: https://maayanlab.cloud/sigcom-lincs/#/Download

Up-regulated or higher (247):
DACT1, BTBD3, COL4A5, DGLUCY, TOB2, PEX11A, LAMA4, MMP2, CCNG1, HNMT, ERBB2, EFNA1, TPP1, IFITM2, SOCS1, PIK3C3, PTX3, DLD, AAMDC, CASP10, ZYX, SSX1, TPM1, AEBP1, ZMAT3,
AUH, FDXR, F13A1, ESF1, RTL8C, CTSL, MMP8, TSKU, PLAC8, DACH1, FHIT, ANK3, DIXDC1, SALL2, ECH1, CLCA2, BEX4, FOS, FBN1, S100A4, CST3, PHLDA3, CCL8, PTGIS, MRPS16,
EIF5A, GBP1, FEZ1, PIEZO2, SMTN, CDKN1A, GAB2, TNFRSF10B, PLIN2, TAP1, CES1, TSPYL4, NME7, ARAP1, GREM1, GRAMD2B, MYH10, PLK3, ETV1, ASCC3, PVALB, ARMCX1, BST2, SRPX, RECK,
HES1, ATP2B4, VAMP5, MRPS28, RETREG2, LTA4H, RPS27L, GPX1, RAB13, PAK6, GSTM3, INTS3, LY75, GNPDA1, FCER1G, TP53I3, ARHGAP1, SATB1, IER5, RALGDS, CNTNAP2, ACTG2, PUF60, GBP2, VAMP8,
ITPKB, FOSL1, SLC27A3, CCDC90B, NREP, MXRA5, CORO1B, CYFIP2, SLC39A4, CTSB, NBR1, ATP1B1, ITGA5, ZNF185, SYNM, DGKA, SCRIB, NISCH, CXCL10, CCNG2, MX2, LIMK2, SC5D, PRKCD, PRKX,
TAGLN, SPATA20, ST6GALNAC2, JAM3, LRP10, MINK1, MAGED2, MYL9, MDM2, FAS, TIMP3, G0S2, MYL6, CILP, RTN2, LGMN, KLHL24, FNBP1, SCNN1A, STAT3, PPP2R3C, PCP4, PPP1R17, TRIM22, CYBB,
DRAM1, TNIP1, ORAI3, KRT14, GRN, CTSH, SPOP, RNASE3, XPC, DDR1, DUSP6, SIDT2, FABP4, CALML3, BLCAP, LXN, MME, DDB2, ETNK1, MAFF, KRT5, PCCA, AMIGO2, GDF15, TMEM131,
ZNF91, ACTN1, ANGPTL2, KLHDC2, WDR1, MICALL1, ZKSCAN1, LPP, CNN1, MAPK1IP1L, TP53, ZNF512B, MAOB, SNCA, TRIP6, INHBA, VCL, CTTN, TXNIP, CD36, OLFM4, COA3, BAX, OLFML3, SESN1,
DEFB1, GBE1, GSPT2, ZNF423, S100A13, FERMT2, MAGEA4, DYRK3, COQ8A, BTG2, SLC38A2, SENP6, TCEAL4, MDK, TARP, MARK4, HOXB2, AOC1, ANXA1, FOSB, TP63, BBS1, NSG1, ACTA2, TRIAP1,
DUSP4, MAF, FAM13A, TPM2, ANKRA2, NYNRIN, S100A11, TNFSF4, GPR183, ACTC1, PBXIP1, TRAF3IP2, CLNS1A, LAMB2, P4HA2, POLR1D, CCP110, SINHCAF, ARG1, TM7SF2, AR, SELL

Down-regulated or lower (243):
ABCB1 ADAT1 ADGRG2 AGAP1 AGTR1 AKR1B1 ANP32E ASF1B ASNS ASPM ASS1 ATAD2 AUNIP AURKB BIRC5 BLM BRCA1 BUB1 BUB1B C3 C7 CALR CAPN2 CBS CCL4
CCL5 CCNA2 CCNB1 CCNB2 CCNF CDC25A CDC45 CDC6 CDC7 CDCA3 CDCA4 CDCA8 CDK1 CDKN3 CDT1 CENPA CENPE CENPF CENPU CEP55 CHEK2 CHI3L1 CHST15 CLDN1 COL6A2
CREB3L2 CRELD2 CRIM1 CXCL1 CXCL14 CXCL5 CXCL6 CYCS CYP1A1 CYP1B1 DDIT3 DDIT4 DERA DHFR DLGAP5 DNAJC9 DONSON DSCC1 DTL DUT E2F8 ECT2 EIF4EBP1 ELF5 EML4
ENPEP EPB41L2 ESPL1 EXO1 EXOSC8 EZH2 FANCA FBXO5 FEN1 FGFR3 FGG FKBP11 FKBP5 FOXM1 FRZB GCLM GGCT GINS1 GINS2 GMDS GRIA2 GTSE1 HAT1 HELLS HJURP
HMGB2 HMMR HMOX1 HSPA1A HYOU1 IGF2BP3 ITGB3BP ITM2A JCHAIN KDELR2 KIF11 KIF14 KIF15 KIF18B KIF23 KIF4A KLRK1 L1CAM LAMP5 LUM MAD2L1 MAMLD1 MCM10 MCM2 MCM3
MCM4 MCM5 MCM6 MELK METRN MKI67 MMP3 MSH2 MSLN MTHFD2 MUC5B MYBL1 MYBL2 NCAPG NCAPG2 NCAPH NDC80 NEIL3 NEMP1 NETO2 NHERF1 NOLC1 NPTX2 NPY NPY1R
NRGN NTS NUCKS1 NUSAP1 OAT ODC1 OIP5 OLFM1 ORC6 P4HB PAPSS2 PARP2 PAX5 PBK PCDH9 PCLAF PCSK1 PDGFRA PHGDH PKP2 PLK1 PLS3 POLE2 POLQ PRC1
PRIM1 PRKCB PSAT1 PYCR1 RACGAP1 RAD51 RAD51AP1 RANBP1 RAP1GAP RBBP8 RFC2 RFC3 RFC4 RFWD3 RGS5 RNASEH2A RPS4Y1 RRM2 SDC4 SDF2L1 SERPINE1 SERPINE2 SHCBP1 SHMT2 SHTN1
SKA1 SLC7A5 SLCO1B3 SMC2 SMC4 SPAG5 SPC25 STC2 STEAP1 STIL SUB1 SUV39H1 TACC3 TFF1 TJP3 TK1 TLE1 TMPO TNC TNFAIP6 TOP2A TPD52 TPX2 TRIP13 TSPAN13
TSPAN4 TSPAN7 TSPAN8 UAP1 UBE2C UBE2S UBR7 UPK1B UPP1 USP1 USP13 VLDLR VRK1 WNT5A XPOT YKT6 ZWILCH ZWINT
